Gene list: CPC006 HT29 6H-15-deoxy-?12,14-prostaglandin j2-10.0
Species: Homo sapiens
Database: Enrichr library LINCS L1000 Chem Pert
Set type: genes differentially expressed after treatment with a drug or compound
Resource: https://clue.io/

Up-regulated or higher (67):
- AASS (aminoadipate-semialdehyde synthase)
- ABAT (4-aminobutyrate aminotransferase)
- ABCA1 (ATP binding cassette subfamily A member 1)
- ABCA4 (ATP binding cassette subfamily A member 4)
- ALDOB (aldolase, fructose-bisphosphate B)
- AMZ2 (archaelysin family metallopeptidase 2)
- AP1M2 (adaptor related protein complex 1 subunit mu 2)
- APBA1 (amyloid beta precursor protein binding family A member 1)
- APBB2 (amyloid beta precursor protein binding family B member 2)
- ASB4 (ankyrin repeat and SOCS box containing 4)
- ATP6V1E1 (ATPase H+ transporting V1 subunit E1)
- BAG4 (BAG cochaperone 4)
- BAX (BCL2 associated X, apoptosis regulator)
- BBIP1 (BBSome interacting protein 1)
- C11ORF48
- CACFD1 (calcium channel flower domain containing 1)
- CAPRIN1 (cell cycle associated protein 1)
- CAPZA2 (capping actin protein of muscle Z-line subunit alpha 2)
- CDHR1 (cadherin related family member 1)
- CDKN1B (cyclin dependent kinase inhibitor 1B)
- CTNNAL1 (catenin alpha like 1)
- DGCR11 (DiGeorge syndrome critical region gene 11)
- DICER1 (dicer 1, ribonuclease III)
- DMWD (DM1 locus, WD repeat containing)
- DNAH9 (dynein axonemal heavy chain 9)
- DTL (denticleless E3 ubiquitin protein ligase adapter)
- ENDOU (endonuclease, poly(U) specific)
- EPS15 (epidermal growth factor receptor pathway substrate 15)
- EPS8 (EGFR pathway substrate 8, signaling adaptor)
- ERGIC3 (ERGIC and golgi 3)
- ERLIN1 (ER lipid raft associated 1)
- FAM149B1 (family with sequence similarity 149 member B1)
- FKBP1A (FKBP prolyl isomerase 1A)
- GAS2 (growth arrest specific 2)
- GJB5 (gap junction protein beta 5)
- GPR22 (G protein-coupled receptor 22)
- H2AC11 (H2A clustered histone 11)
- HEBP1 (heme binding protein 1)
- HLTF (helicase like transcription factor)
- HNRNPUL2 (heterogeneous nuclear ribonucleoprotein U like 2)
- HOMER2 (homer scaffold protein 2)
- HSP90B1 (heat shock protein 90 beta family member 1)
- ICAM3 (intercellular adhesion molecule 3)
- IGHM (immunoglobulin heavy constant mu)
- INVS (inversin)
- ITGB3 (integrin subunit beta 3)
- LOXL1 (lysyl oxidase like 1)
- MSH6 (mutS homolog 6)
- MYO1F (myosin IF)
- NPBWR2 (neuropeptides B and W receptor 2)
- NR2F6 (nuclear receptor subfamily 2 group F member 6)
- PHGDH (phosphoglycerate dehydrogenase)
- PLXNA1 (plexin A1)
- PMP22 (peripheral myelin protein 22)
- PMPCA (peptidase, mitochondrial processing subunit alpha)
- PNLIPRP2 (pancreatic lipase related protein 2 (gene/pseudogene))
- PTK2B (protein tyrosine kinase 2 beta)
- RFPL2 (ret finger protein like 2)
- RNF34 (ring finger protein 34)
- RPL18 (ribosomal protein L18)
- SH3BP5 (SH3 domain binding protein 5)
- SOX11 (SRY-box transcription factor 11)
- SPEN (spen family transcriptional repressor)
- ST3GAL6 (ST3 beta-galactoside alpha-2,3-sialyltransferase 6)
- SYNGR3 (synaptogyrin 3)
- TADA3 (transcriptional adaptor 3)
- TBXA2R (thromboxane A2 receptor)

Down-regulated or lower (27):
- ABR (ABR activator of RhoGEF and GTPase)
- AKR1C1 (aldo-keto reductase family 1 member C1)
- ARHGAP33 (Rho GTPase activating protein 33)
- ARL6IP4 (ARF like GTPase 6 interacting protein 4)
- AURKA (aurora kinase A)
- BCAR3 (BCAR3 adaptor protein, NSP family member)
- CCDC33 (coiled-coil domain containing 33)
- CCKBR (cholecystokinin B receptor)
- CCNC (cyclin C)
- CGREF1 (cell growth regulator with EF-hand domain 1)
- CHML (CHM like Rab escort protein)
- CLEC7A (C-type lectin domain containing 7A)
- COPB2 (coat protein complex I subunit beta 2)
- COPS7B (COP9 signalosome subunit 7B)
- COPS8 (COP9 signalosome subunit 8)
- DENR (density regulated re-initiation and release factor)
- DIDO1 (death inducer-obliterator 1)
- DNAH6 (dynein axonemal heavy chain 6)
- EIF5A (eukaryotic translation initiation factor 5A)
- FTSJ1 (FtsJ RNA 2'-O-methyltransferase 1)
- GABBR2 (gamma-aminobutyric acid type B receptor subunit 2)
- HBB (hemoglobin subunit beta)
- IL22RA1 (interleukin 22 receptor subunit alpha 1)
- LRPAP1 (LDL receptor related protein associated protein 1)
- NABP2 (nucleic acid binding protein 2)
- SPAG7 (sperm associated antigen 7)
- TP53BP1 (tumor protein p53 binding protein 1)
